# GSE114192 IntermedHyperglycemia SouthAfrica Hs Blood

Organism: Homo sapiens
Source: Enrichr library Diabetes Perturbations GEO 2022
Set type: genes differentially expressed in disease samples or models against controls
Resource: https://appyters.maayanlab.cloud/#/Gene_Expression_T2D_Signatures

Up-regulated or higher (169):
KCNS1, ARHGEF17, ZFP57, SHROOM4, CCDC144A, DNAJC28, TMEM92, IRGM, FCGR3B, GPR85, TVP23C-CDRT4, C4BPA, ASIC4, SLC5A9, ZNF311, HYAL4, KCND3, CA4, CLEC18A, CPA3, TMEM119, NT5DC4, FOLR3, SYCP2, NOSTRIN,
INHBB, PHF24, RAD54B, UTY, KIR2DS5, DEPDC4, ALOX15B, FOXO3B, HAS1, TLR9, GLYATL2, GALNT14, KIF15, ARHGEF25, SAPCD1, TMEM171, GDF7, DCC, MUC16, LGALS14, LY75-CD302, TMEM139, FILIP1, PI3, LDHC,
CBS, GOLGA6L22, TBC1D3E, AGBL1, SLC22A15, CA12, PTGES, OMG, TAT, DCX, IFNK, HTN3, ZFHX4, RGPD1, MBOAT4, LRRC70, A4GALT, TSGA13, DAAM2, FBN1, HECW2, RIPK4, PFDN4, TBC1D3, LHX4,
KDM5D, SLC25A18, ANGPTL2, CAPN13, DDO, VANGL2, USP9Y, S100P, DEFA1B, DNAH10, SPATA32, ANKRD34B, CDH2, SCGB2B2, KCNH7, IGFL4, CD300LG, ECT2L, ZNF709, SPACA3, LHFPL4, CYP3A4, PARVA, HSFX1, PCDHGA5,
MUC21, FAT3, DNAH7, EIF1AY, SYCP2L, SBSPON, DDX3Y, NPIPB9, MS4A10, GLRA3, AGBL4, ZFY, TEK, CDC20, DRC5, HLA-DQA2, SLPI, SPDYE17, EXO1, ZNF852, MYOM2, MPP4, PKD2L2, TNFSF12-TNFSF13, BCL2L14,
TMEM198, APOBEC3B, SPC25, GJC2, PLAC8L1, CABP5, CDH10, SYNM, COL7A1, NEK2, FREM2, CACHD1, NXPH3, AGMO, ASB4, SLC39A4, SIK1, PAPPA, CCL16, WDR17, RSPH4A, TUB, LPL, FN1, WFDC3,
BTBD8, CNGA4, SH3D19, CYGB, LRFN2, APOE, RPL3L, TBC1D3D, PSMC3IP, RPS4Y1, HEYL, VSIG8, FGF2, SHISA9, MIOX, LRRN1, MCEMP1, ORM1, ZWINT

Down-regulated or lower (152):
ABCB5, ACKR1, ACSM1, ADAMTS1, ADAMTS6, ADGRG7, ADORA1, AGRP, AHNAK2, AMIGO3, ANO7, APOC4, AQP1, AS3MT, B4GALNT4, BEGAIN, BOK, BSPRY, C1QTNF9B, CA1, CATSPER3, CCDC192, CCDC42, CCL23, CDH5,
CDHR4, CDK3, CELF5, CHADL, CHURC1-FNTB, CLDN22, CLEC18C, CLEC4G, CNPY1, COL13A1, COL9A3, COQ3, CTAG2, CTAGE4, CTSE, CYP2D7, CYP4B1, DCANP1, DCDC1, DEFA3, DMGDH, DNAH3, DNAH6, EBI3, EIF3CL,
ENPP6, ERN2, FAM167B, FAM187A, FGF17, FKBP10, FKBP1B, FZD7, G6PC2, GIPC2, GJA9, GRIK4, GRIN2D, GSTM1, GTF2H2C_2, GYPB, HAVCR1, HBG2, HOMER1, HPSE2, HPX, HRNR, HSPA12B, IFIT1B, IRF6,
ISM1, KCNJ12, KIF26B, KIR2DL5A, KIR3DS1, KRT1, LDLRAD1, LIMCH1, LRRC43, MAP7D2, MCHR1, MDGA1, MLF1, MOCS1, MTCP1, MYO18B, MYZAP, NDST3, NEK10, NKPD1, NME1-NME2, NPIPB8, NT5C1B, OCM, OLIG2,
OR7A5, OSCP1, PAX6, PCGF2, POTEH, PPAN-P2RY11, PPFIA4, PRR5-ARHGAP8, PRRT1, PRSS22, PVALB, PYURF, RHBDL2, RIDA, RIMBP3B, RIMS1, ROR2, RUMY3, RUNDC3A, S100B, SCNN1B, SDS, SERINC4, SERPINB10, SERPINI2,
SFRP4, SGCE, SLC23A1, SLC5A11, SMIM1, SMIM24, SNTG2, SOHLH2, SPRY1, SPTA1, SPX, STAC, TBC1D3C, TBC1D3K, TCL1B, THNSL2, TIMP3, TMTC1, TSPAN7, UBE2T, UGT2A1, ULBP3, VWCE, WNT1, ZC2HC1A,
ZIM3, ZNF683

Study: GSE114192
